Organism: Homo sapiens
Source: Enrichr library LINCS L1000 Chem Pert Consensus Sigs
Set type: genes differentially expressed after treatment with a drug or compound
Resource: https://maayanlab.cloud/sigcom-lincs/#/Download

Up-regulated or higher (246):
TFF3, NPAT, ODAM, EIF1AX, TRIP13, OSBPL3, SF3A2, SDC2, DMBT1, JPT1, TYRP1, SHB, PIM1, KCTD20, MTF1, HNMT, IFI44L, DDX39A, EIF5, KLF7, SNRNP70, RARRES2, CHD9, CCR7, ARID5B,
ATP2B2, KIF20A, OCA2, CCL22, CADM1, CDCA8, HMGCS1, HNRNPA0, PHTF2, KRT14, IL1R1, RPL10, CEACAM5, SIX2, PLSCR3, TRIM29, EMP2, BCAM, PRPS2, PBK, TWIST1, LMO3, ZDHHC6, EPN2, CNOT2,
SH3BP4, TEX10, SFTPB, UFD1, OAS2, BLM, BST2, C4BPA, RBMS1, ANGPT1, FCN3, ISG15, PLEKHJ1, HOPX, BARD1, BPIFA1, HYAL1, SSX1, NASP, NR4A2, TMEM45A, REX1BD, KRT23, CISH, ASCL1,
MX2, ZNF331, NREP, RAD21, THBS1, SFTPA2, TUBA4A, S100A2, CEP57, MT1E, SHROOM2, SMAD7, NFATC3, CCL2, MEIS1, SPON2, CD55, STUB1, GPX2, SUSD4, MYCN, ROBO1, IGFBP5, BIRC5, ADGRF5,
CHGB, KLK1, HPGD, PTGS1, ABHD17A, PAN2, AKR1C3, RRM2, PTGIR, NCALD, SLC34A2, ACAT2, KRT17, FGL1, CTSC, MED17, TUBA1A, NFIB, CCNB2, TXNDC9, TFRC, IKBKE, PLPPR1, BCL2A1, HMG20B,
CCL20, IFIT1, OXTR, COL7A1, SNX7, IFI44, PCNA, DLK1, CCL18, PEG10, ASS1, LAMP3, FAM13A, SORL1, BACE1, INPP5A, IPO13, RELN, ARL4A, NDNF, GNG4, RGS3, RGS16, TYR, WFDC1,
DCT, NR4A3, CEMIP, RHBDF1, HSPA8, HPD, PLCB3, LITAF, FOS, SINHCAF, DDX3Y, IL1RAP, MCOLN1, NDE1, GINS2, TREM1, PELI1, ABLIM1, PKP1, MECOM, KCNS3, DNAJB2, BAX, UBAP2L, LTB,
HIPK2, NMU, NSG1, HEY1, C4BPB, MX1, ATP10B, TRAF5, PLCXD1, NT5DC2, SWAP70, CA9, RTN2, FERMT1, ST6GAL1, PRDX4, OTUB1, DUSP10, HPRT1, MGLL, MKNK1, RRM1, GAS6, SOSTDC1, TOX3,
IRS1, GLS, TENT5A, ZNF586, CD83, VDR, LIMCH1, LPCAT1, KLK11, KAT6A, CYP2A6, ST3GAL5, STAT6, UBE2S, LTBP2, FST, SPDEF, FGFBP1, EFNA5, SFTPC, CDKN3, PRSS21, NARF, SERPINF1, DLC1,
MRPL35, SNAI2, NR4A1, MTX2, NYNRIN, TBX2, AOPEP, BCL11A, DNPH1, GOLGA8A, SMYD2, CXCL1, SQLE, PMM2, HOXD1, TUBA3D, RPS17, DIPK1A, CYB5A, MRPL48, GRWD1

Down-regulated or lower (247):
ABCA8, ACBD3, ACE2, ADD3, ADH5, ADIRF, ADO, AGR2, AHNAK2, AKAP12, ALDH1A1, ALDH1A3, ALDH2, AMDHD2, ANXA1, ANXA2, ANXA3, ANXA5, AQP1, AREG, ASPN, ATP6V0E2, AXL, AZU1, B4GALT4,
BAD, BANK1, BBOX1, BDH2, BLVRB, C1S, CA2, CAPNS1, CAST, CAV2, CCL5, CCPG1, CD163, CD36, CD44, CD9, CDKN1A, CFD, CHMP4A, CHST11, CHST15, CILP, CLDND1, CLIC3, CLIC4,
CLU, COL14A1, COL5A2, CPVL, CRAT, CRISP3, CRISPLD2, CSGALNACT1, CSRP1, CST3, CTSK, CXCL11, CXCL9, CYBA, CYBB, CYFIP1, CYP1B1, DBN1, DCLK1, DCN, DDIT4, DLD, DNTT, E2F2, EDEM1,
EIF5A, ELANE, ELOVL5, ERAP1, F2RL1, FABP4, FABP5, FGF13, FHL1, FKBP14, FLNB, FMO1, FSTL1, FXYD3, GFPT2, GLDC, GLIPR1, GPATCH8, GPM6B, GPR65, GPRC5A, GPX1, GPX3, GRIA2, GSAP,
GZMB, HAVCR1, HBB, HEXB, HLA-DMB, HMOX1, HOXB7, HSPA6, IFITM3, IFRD2, IGF2BP3, IGFBP6, ITGAM, KBTBD11, KLHL2, KRT13, LAMB1, LDHB, LGALS2, LILRA2, LMO2, LRRC1, LRRC15, LRRC17, LSM5,
LTF, MALL, MAP7, MCUB, ME1, MEOX2, MFAP5, MGAM, MICB, MNDA, MRPS16, MS4A3, MS4A6A, MSX1, MTA1, MTCL1, MTMR11, MXRA7, MYL6B, MYO6, MYOF, NACC2, NAMPT, NDN, NDUFS8,
NID2, NKG7, NOVA1, NPC2, NPY, NPY1R, NRN1, NSDHL, NT5E, NTRK2, OGN, OMD, P2RY14, PAK1, PBLD, PBX1, PCDH9, PDE8B, PDP1, PIGP, PLAAT3, PLBD1, PLOD2, PLPP3, PNMA2,
POLR2I, PRDX2, PRDX6, PRKAR2B, PRTN3, PSAP, PTER, PTGES, PTPRD, PTX3, QDPR, RAP1GAP2, RARRES1, RCAN1, REEP1, RGS4, RGS5, RHOC, RNASE2, RNASE6, RNF167, RRS1, RTN1, S100A10, S100A6,
S100P, SCG2, SCPEP1, SERPINA3, SERPINB1, SFRP1, SFRP4, SLC12A8, SLC13A1, SLC17A3, SLC22A4, SLC22A5, SLC27A2, SLC3A1, SLC3A2, SLCO4C1, SORBS1, SPARC, SPINT2, SRGN, SRPX, STC2, STEAP1, STOM, STT3A,
SYNM, TAC1, TAX1BP3, TFF1, THBS4, TNFAIP6, TOR1AIP1, TPD52L1, TPD52L2, TPP1, TPSAB1, TRIP6, TUBB6, UGT2A3, VAT1, VCAM1, VCAN, VLDLR, VPREB1, WWTR1, XPNPEP1, YBX3

Gene set: Coumaric-Acid
